Organism: Homo sapiens
Source: Harmonizome dataset LINCS L1000 CMAP Chemical Perturbation Consensus Signatures
Set type: small molecule perturbation
Association: gene-small molecule associations by differential expression of gene following small molecule perturbation
Measurement: gene expression by L1000 assay

Increased expression (189):
SNX13 IKBKB CYP2E1 MALT1 GGA2 MET GPNMB ARNT2 MUS81 TMCO6 KIAA0319 MAP3K5 ZBTB22 ESRP2 FARP1 IL4R NAA50 AP1M2 LRRC8D TSPYL5 RGS13 CNKSR1 SAV1 NBPF10 ZBED5
DNAL4 RAB25 PAQR4 F12 CSPP1 TYMS ATXN10 GABRP SLC37A1 KRT15 DENND4B TSPOAP1 SLC7A11 RNF146 PFN2 TMEM248 CAPN1 SPP1 LY75 DGKB BIK PKM SUGP2 RRM1 CLXN
MTREX ERBB4 CALB1 DUSP4 MLPH CD38 CYFIP1 COL4A3 C5 ALOX5 HABP2 CCNI PLA1A COL4A4 FTH1 KAT5 CGREF1 TERF2 SIM2 MYB EFHD1 SQSTM1 KYNU GNB5 NOTCH2
PLPPR1 LMF1 RMND5B KCNN2 SLC29A2 RBM47 DHPS ACTR3B PGM1 AGFG1 SHANK2 MMP7 NF1 GPR183 APH1B CUL4A VTCN1 RUFY1 SERPINB5 OVOL2 FAM149A TBC1D1 PYGL CPSF1 SPTBN2
TYRO3 FAM184A SMARCA5 CSN1S1 FAT1 LMO7 EREG EHF MSL1 TREM1 LRFN4 TMPRSS4 SRF SORBS2 CFAP298 PKD2 RRAGB MOK CCL15 INPPL1 OXSR1 CNOT6 SEMA4A NALF2 GMPR2
ATP2C1 CEMIP ALCAM CEBPD E2F3 MAGEF1 BBS1 OBSL1 CLEC4E DZANK1 RESF1 SLCO1B3 PLA2G7 POLDIP3 ERMP1 LUM LARP7 CHST4 WEE1 LOXL1 HSP90B2P ANKRD6 MIOS SRRM2 MAPK1IP1L
VAV1 KATNIP HGD FBXL2 USP47 EXOSC7 PERP WDFY3 TOP2B TDRD12 SINHCAF NCAN SYT13 ZNF33B ZSCAN31 ZNF106 PMPCA PODXL CTSB PIK3CB CCNB1IP1 LINC00472 GSAP ING2 EIPR1
RBMX METTL18 API5 PATZ1 LRRK1 MAN1A2 CAMSAP1 HPS5 ATAD2B ABCB6 LRRN2 RPP38 TINF2 TMEM231

Decreased expression (250):
HLA-G, GPC4, DBH, EBF2, NAALAD2, RDH5, GALNT6, PRDX2, PIGG, ARR3, CHRNB4, ISCU, PPEF1, ZNF385D, ATP1A3, ATP5ME, CCDC85C, PHAF1, TH, QPCTL, NAALADL1, MYH15, COX5B, CHP2, PDPN,
GCK, NAA16, ETV3, MAPK13, CNGA3, GPR50, DRD4, SLC26A3, ZG16, COX6A1, MYCT1, SOX18, CYTH4, MT4, PGF, PCDHA6, MBTD1, UBTD1, AASS, IFI6, GRPEL1, CDSN, UGT2A3, NANS, ERP44,
MFAP4, HLA-C, ITM2A, ITGA7, GAP43, GDNF, CHRNE, SAP30L, DRD3, CCR4, VPS53, WNT1, NGFR, ZNF362, ZNF551, SLC8B1, ST6GALNAC4, COQ8B, GUK1, AGRP, OPN1SW, MVK, DHRS2, EDN3, SPINT3,
SHH, FOXD3, HFE, TBXA2R, ACSM1, CLDN11, IFI27, KCNMB4, CAPN9, KLK14, ANGPT2, TXK, LRRC19, CRHR2, SAP30BP, SPRYD7, OAS1, ENOX1, KRT1, OCRL, MATN3, SLC46A3, GIPC2, NT5M, IL11RA,
TPH1, RXRG, PNMA2, PDE6A, PRDM14, CDHR5, CBLL1, CD34, PLA2G10, CABP5, TMEFF1, SLC22A11, ACOT8, TMEM140, SYT1, NOSIP, ADAMTSL2, RASSF1, TAC1, SCN7A, TNIP2, ESRRB, ZNF667, LRRC20, PITPNM3,
RCAN3, SEC61A2, TPD52L2, HLA-F, SCN11A, KRT33A, SLC17A4, RAB35, GNRHR, KCNK13, METTL2B, HCRT, ATOH1, WBP4, PPY, S1PR5, OAZ1, STXBP2, SHB, PPY2P, UFM1, DNAJB5, PARM1, UTP20, FN3K,
ANGPT4, U2AF2, SDF4, LY6G6C, FRMPD1, MTRR, SLC25A42, EDN1, TIMM22, PSMC3IP, PPP1R12B, SDF2L1, SSR4, PDE12, CIDEA, PTCH1, SLF2, ABCD2, TEX10, XPNPEP3, LAMA3, ACE2, TRAF3IP3, ZW10, VAMP5,
HEYL, KCNQ2, ABCB1, EML1, EOLA2, OAS3, SOWAHC, ANKRD28, GLT8D2, MAGT1, CRYBA4, UROS, PDGFD, VIP, PIH1D1, BCAP31, SI, KLK12, PXMP2, ANKRD40CL, MEP1A, BMP5, SLC9A3, BTNL8, ALOX12B,
ASIP, CDH5, LAMC3, SPRY4, ZNF706, SEPTIN6, GALR3, IL37, PDE11A, IFI44L, SCAI, ROBO4, TENT5A, ICAM4, ISG15, NYX, CLEC3B, NPY2R, SDF2, IFT20, MX1, IFITM1, SLC4A8, MXD4, CDKL5,
HBE1, ANO10, TLX2, SLC67A2, GNL3L, CACNA1E, PRMT7, RBM19, MS4A12, HAAO, INSL3, HOXA4, CXCL14, MPHOSPH8, ATF7, FTO, GDAP1, RLBP1, SV2C, SMIM14, ZBTB7C, DENND2A, CCNJL, PNLIPRP2, KIF16B

Gene set: BRD-K54285478
